Organism: Homo sapiens
Source: Enrichr library LINCS L1000 Ligand Perturbations
Set type: genes differentially expressed after treatment with a ligand
Resource: https://clue.io/

Up-regulated or higher (160):
RMND1, USE1, HMGCS1, MRPS30, OGT, TWIST1, PLOD2, KYNU, ABCC5, TPBG, FOXD1, HHEX, FDFT1, UGT2B28, TOMM20, CITED2, STEAP1, MT1E, MMP1, HAL, YWHAZ, IGFBP5, NAV2, FST, GAB2,
JUNB, SYNE1, DNAJB4, VNN1, SCD5, SERPINE1, MEF2C, CYFIP2, ERGIC2, SUMO2, RNF13, EIF1AY, UGT2B4, RIDA, FN1, COMT, SHROOM2, PPP1R1A, CCL18, ACAT2, ANKRD10, SAA4, THBS2, IGFBP1, FGA,
HPX, ATF5, LOC220594, SERPINC1, GFRA1, HMGCS2, SHTN1, LONP2, AKR1C1, FRY, CDKN2A, SLC7A11, RDH11, MEGF9, TDO2, LTBP3, KLHDC2, VCAN, TSPAN12, ITGB1BP1, RPL31, HEBP1, SLC6A1, RNH1, CHIC2,
CRP, HSPB8, TF, NQO1, ATXN1, IQCK, CCL2, GRB14, FHL2, MMP12, GOLGA8A, SERPINA7, YWHAB, FGL1, CHMP4A, MTUS1, LOX, BLNK, CYP2E1, EFNA1, KDM5D, CCL20, HP, CPD, SYBU,
ATP5MC2, SULF1, IGHM, SERINC5, AHNAK, GOLM1, GADD45B, WNT5A, ITGA5, COL1A1, THBS1, TMEM47, MT1G, CA12, PNN, CRLF1, APBB2, CAV2, CLIC4, MT1F, APOC1, SNX1, CTNNA1, SH3BP4, COL2A1,
CBS, MBNL2, CP, CDH2, DMD, CD200, FGB, GOLGA8B, MT1H, KRT17, AOPEP, HOOK2, RBM5, HS3ST1, SDC2, CLU, CCNG2, RELN, CBX5, SORD, SPON1, IL17RB, MAOA, RBBP8, AMBP,
MT1X, CLDN1, CCN2, TCF4, SERPINA3, CD9, ITFG1, HRG, SERPINA5, NDRG1

Down-regulated or lower (169):
ACE2, ACOT7, ACTN1, AKR7A2, AKR7A3, AKT3, AREG, ARMCX1, ARNT2, BBOX1, CCL5, CD40, CD59, CD8A, CDC42EP3, CEACAM8, CHGB, CHST2, CLCA4, CLIC3, CLTB, COL4A6, CRISP3, CYCS, CYP4B1,
DCN, DFFA, DHRS11, DIDO1, DIPK1A, DPP4, E2F2, EAF2, EDN3, EDNRA, EEF1A2, FABP5, FABP7, FBLN1, FSTL1, FZD7, GABRP, GALC, GATA3, GDF15, GID8, GIMAP6, GNAS, GNG11, GNLY,
GPR65, GSN, GSPT2, H1-2, H2AC6, H2BC5, H2BC9, H3C10, HLA-DQA1, HOXA5, ICAM2, ID1, IGFBP4, IGFBP7, ITGB1BP1, KCNK3, KLRF1, KRT13, KRT81, LAMA5, LAPTM4B, LCK, LDHB, LGALS1, LGALS2,
LGR5, LTF, LUM, LXN, LY6E, LYZ, MAFF, MAGEA3, MALL, MGAM, MGLL, MRGBP, MSLN, MXRA7, NBL1, NEFH, NLRP2, NPM1, NXN, ODAM, OGFOD3, OGFRL1, OLFM4, PALLD, PCMTD2,
PDZD2, PGC, PI3, PITPNC1, PLA2G4A, PLAAT4, PLAC8, PLAT, PLBD1, PPBP, PPDPF, PPP1CB, PROM1, PRSS2, PSAP, PTGES, PTGS1, PTN, RARRES1, RBM34, REPIN1, RFTN1, RHAG, RNASE6, RRM2,
RSAD2, RTN2, S100A7, S100A8, S100A9, S100P, SDC1, SELENBP1, SEZ6L2, SFRP1, SHC1, SHOX2, SLC2A5, SLC39A8, SLC5A6, SLC6A14, SLC6A8, SLCO4A1, SOCS2, SPRY2, SRGN, STOM, STUB1, TAF4, TAX1BP3,
TCN1, TFAP2B, TFF1, TGM2, TIE1, TMEM158, TP53I3, TRIM24, TSPAN4, YTHDF1, ZBTB18, ZEB1, ZFP36L2, ZIC1, ZNF395, ZNF423, ZNF512B, ZNF586, ZNF652

Gene set: INS-SKBR3
